Organism: Mus musculus
Source: Enrichr library RNAseq Automatic GEO Signatures Mouse
Set type: genes differentially expressed between conditions of a GEO RNA-seq study

Up-regulated or higher (250):
9930111J21Rik2, Abat, Abi2, AC149090.1, Acvr2a, Adam22, Adcy1, Add2, Adgrl3, Agap1, Agtpbp1, Ahi1, Akap11, Akt3, Ank2, Ank3, Apc, Apc2, Hap1, Aplp1, Apoe, Arhgap35, Arl4a, Arnt2, Atp8a1,
Atrx, Bicd1, Bzw2, C77370, Cacna1e, Cadm1, Calm3, Camk2b, Camk4, Cask, Casp3, Ccdc107, Ccdc88a, Cd24a, Cdh13, Cdh2, Cdk5r1, Cdkl5, Celf2, Cep170, Ckap5, Clasp2, Clstn1, Cpa6, Cpe,
Cplx2, Cpsf6, Creb5, Crmp1, Cspg5, Cxadr, Cyria, D430019H16Rik, D630045J12Rik, Dclk1, Dclk2, Ddah1, Dip2c, Dmd, Dnm3, Dpp10, Dpysl2, Dpysl3, Dzip1, Dzip3, Ednrb, Eid1, Elavl3, Enc1, Epha7,
Fat4, Faxc, Fnbp1l, Fry, Fsd1l, Fzd3, Gabbr1, Gas7, Gls, Gm17131, Gm17132, Gm21769, GM21897, Gm37515, Gm42669, Gm42927, Gm44715, Gm45038, Gnai1, Gnao1, Gng2, Gpm6b, Gprasp1, Gprasp2, Gucy1a1,
Hdgfl3, Hectd2, Hivep2, Hmgcs1, Idh1, Ids, Inpp5f, Islr2, Kalrn, Kidins220, Kif1a, Kif1b, Kif21b, Kif3c, Kif5a, Kif5c, Kifap3, Klhl23, Klhl7, L1cam, Macf1, Map1b, Map2, Map9, Mapk8,
Mapt, Marcks, Matr3, Mcf2l, Mef2c, Mex3a, Mllt11, Pfn2, Mtrnr2l7, Mturn, Myo5a, Myo9a, Nav3, Nbea, Ncald, Ncam1, Ndn, Neo1, Neto2, Nf1, Nfib, Nrcam, Nrep, Nsg1, Ntrk2,
Olfm1, Pbx1, Pcbp4, Pcdh17, Pde4d, Pgap1, Pgm2l1, Pign, Pikfyve, Pkia, Pak1, Plppr3, Plxna4, Podxl2, Ppp3ca, Prkacb, Prkar1b, Prkar2b, Psd3, Ptbp2, Pten, Ptn, Ptprd, Ptprs, Rab6a,
Rabgap1l, Ralgapa1, Rbfox2, Reep1, Reln, Rev3l, Rfx3, Robo1, Robo2, Rtn4, Rundc3b, Sanbr, Sbk1, Scai, Scd2, Scoc, Scrn1, Serpini1, Sik2, Slc1a2, Slc1a3, Slc22a17, Slc8a1, Sms, Snn,
Sorbs2, Sox11, Sox4, Spock2, Sptbn2, Ssbp2, St8sia4, Stmn1, Stmn2, Stox2, Strbp, Stxbp1, Syne1, Syt11, Tcaf1, Tcf4, Thra, Tia1, Tmem130, Tmem132a, Tmod2, Tmx4, Tnik, Traf5, Trank1,
Trim2, Trim37, Trio, Tspyl4, Ttc3, Tuba1a, Tubb2a, Tubb2b, Tubb3, Tusc3, Ube3a, Uchl1, Uggt2, Wdr13, Wdr47, Xpr1, Zbtb18, Zbtb20, Zc2hc1a, Zeb2, Zfp101, Zfp266, Zfp462, Zfp704, Zyg11b

Down-regulated or lower (250):
Ddb1, Tbrg1, Ctnna1, Slc35f5, Vmp1, Dsg2, Kif1c, Nid1, Septin9, Ubxn1, Fn1, Creb3, Poldip3, Anp32b, Cald1, Brd3, Niban2, Rflnb, Lepr, Jade1, Rapgef1, Etl4, Igf2, Atp1a1, Plekha6,
Slc13a4, Plekhh1, Actn4, Mtmr4, Tpcn1, Tab2, Vat1, Rnf4, Plekha7, Inppl1, Ezr, Ripor1, Dlg5, Dsc2, Grb10, Slc40a1, Gm11410, Jade3, Tagln2, Podxl, Cd164, Rrbp1, Bbx, Ndrg1, Pfn1,
Mob1a, Hdlbp, Nid2, Ankrd13a, Mknk2, Mvp, Shisa5, Rap2c, Zfp655, Pip5k1a, Flnb, Odc1, Tln1, Slc38a4, Acadm, Pttg1ip, Las1l, Cdh3, Cap1, Alpl, Lama1, Arpc2, Afap1l2, Adgrf5, Septin8,
Laptm4a, Tdrp, Adgrg6, Sec24c, Ehd1, Hsd17b11, Tgfbr3, Rnf44, Tfrc, N4bp2, Hbb-bs, Rxra, Numb, Ddr1, Pecam1, Acaa1a, Cdkn1c, Ubb, Fermt2, Por, Rps23-ps1, Baz2a, Clic4, Mlec, Fbxw8,
Serpinh1, Lrp10, Ctsd, Col4a2, Hsd17b4, Hic2, Pcbp1, Aplp2, Ralbp1, Rbbp7, Obsl1, Itgb1, Bcar3, Cdh1, Atxn10, Sparc, Tns1, Iqgap1, Zim1, Snx9, Thbd, Khnyn, Sin3b, Slc4a2, Kank1,
Mbnl3, Myo1c, Tmem123, Stt3a, Vcl, Otud5, Nucleolin, Inf2, Gapdh, Cdh5, Gm2a, Adcy7, Peg3, Tpm4, Trip12, Slc2a1, Zfp568, Col4a1, Rbms2, Tgm2, Fbxl19, Snx3, Hnrnpf, Ets2, Anxa5,
Ahnak, Polg, Anxa2, Surf4, Cd9, Ctsa, Plec, Lgals1, Limd1, Mta3, Slc39a14, Esam, Myadm, Maged2, Dnm2, Tmod3, Epas1, Cyb5r3, Arhgap31, Sfmbt2, Tacc2, Anxa4, Lasp1, Slc38a1, Zbtb10,
Slc3a2, Lzts2, C2cd2, Hbb-bt, Vasp, Cds1, Plin2, Uba6, Ube2h, Plagl1, Sdc1, Amot, Rhoa, Chp1, Arhgef5, Rlim, Slc45a4, Furin, Pxn, Phf13, Myh9, Wwc2, Trim41, P4hb, Cul4b,
Ctdspl, Psap, Ero1a, Gnai2, Hspg2, Eif1a, Bcap31, Bsg, Slc16a1, Ptbp3, Slc7a5, Tns3, Glmp, Rnd2, Cd151, Parm1, Aprt, Kazn, Pex5, Jup, Unc5b, Atp11a, Lamc1, Errfi1, Lamb2,
Rpl10, Peg10, Lama5, Ube2z, Ldhb, Eif4g1, Aamp, Arhgef6, Morc4, Arhgef1, Uaca, Nabp1, Igf2bp2, Pip4k2c, Stard8, Myo18a, Serinc3, Rbms1, Unc119b, Lima1, Cmtm4, Fam120a, Lamb1, Kmt5a, Slc7a1

Gene list: Mapping Allelome Tissue-Specific Allelic GSE75957 34
Study: GSE75957
